Organism: Homo sapiens
Source: BioGRID ORCS
Library: Human CRISPR Library v.1.1 (CRISPRn, knockout, Cas9)
Format: Pool, negative selection
Genes scored: 17995
Analysis: BAGEL
Hit criterion: Score.1 (Bayes Factor) > 0.0
Study: Behan FM (2019), PMID 30971826

Hits (1732):
RCC1, RBMX, RBM14, RBBP4, RANGAP1, RAN, RAD51, PUF60, PTEN, PSMD6, PSMD11, PSMC4, PSMB3, PSMB1, PSMA7, PSMA6, PSMA2, PRPF38A, PRPF19, PRMT1, PRIM1, PPWD1, PPP4C, PTPA, PPIL2,
PPIA, PPAN, POP5, POLR3B, POLR3A, POLR2L, POLR2K, POLR2C, POLR2B, POLR2A, PMPCB, PLK4, PLK1, PHB2, PHB1, PGD, PCNA, PAK1IP1, ORC6, ORC4, NXT1, NUTF2, NUP85, NUBP1, NSMCE2,
NSA2, NPIPA5, NOP16, SNU13, NELFCD, NEDD8, NCBP2, NARS1, CIAO3, MED6, MAT2A, MARS1, MAK16, MAD2L1, LYRM4, LSM3, LONP1, LCE1E, KIF23, KAT8, ISY1-RAB43, ISCU, IARS1, HSPA8, HNRNPL,
H2BC21, H2BC15, H2BC7, H2BC3, HDAC3, H2AB1, GUK1, GTPBP4, GTF2E1, GTF2A2, GPX4, GPHRA, GPN2, GNB1L, GMPS, GGPS1, FPGS, FDPS, FAM86B1, EXOSC2, ERH, ERCC3, ELAC2, EIF4A1, EIF3D,
EIF1AX, EFTUD2, EEF2, EEF1A1, EBF1, DYNC1I2, DTYMK, DTL, DNMT1, DNM2, DHX9, DHFR, DHDDS, DDX54, DDX49, DDB1, DBR1, DAD1, CSE1L, CRNKL1, INTS11, CPSF3, COPS2, CLP1, CFL1,
CDC7, CDC37, CDC27, CCT8, CCT6A, YJU2, CARS1, CFAP20, CDIN1, BUB3, BIRC5, BCL2L2-PABPN1, BCL2L1, AURKB, ATP6V1B2, ATP6V0D1, ATP6V0C, ATL2, ANAPC10, ALG2, ALG1L1P, ALDOA, ADSL, ACTR10, ABCE1,
TSLIG1, YRDC, YBX1, YARS1, XRCC6, WEE1, WDR77, WDR18, VPS25, VCP, USP39, UBL5, UBE2M, UBA52, POLR1F, TUBG1, TUBB, TTC27, TRMT112, TRIAP1, TONSL, THOC2, TBCD, TBCB, SRSF7,
SRSF3, SRP54, SRP19, SPC24, SNRPG, SNRPF, SNRPE, SNRPD3, SNRPD2, SNRPD1, SMU1, SMC5, SMC1A, SF3B5, SF3B3, SF3B2, SF1, SEC13, SCD, SARS1, RUVBL2, RTCB, RRN3, RRM1, RPSA,
RPS8, RPS7, RPS4X, RPS3, RPS28, RPS21, RPS20, RPS19, RPS16, RPS15A, RPS15, RPS14, RPS13, RPS12, RPS11, RPP21, RPL7A, RPL7, RPL5, RPL37A, RPL34, RPL31, RPL30, RPL3, RPL26,
RPL24, RPL23, RPL19, RPL18A, RPL15, RPL13A, RPL13, RPL12, RPL11, RPA3, RGPD6, RGPD2, RFC5, RCL1, POLD1, ANKLE2, MTHFD1, FARSB, PCYT1A, LAS1L, RPS23, CDK1, THG1L, COX17, CIAO2B,
SUPT5H, MFN2, BRF2, UXT, ESPL1, DDX47, CDK9, XAB2, TOP3A, TELO2, ATP6V1A, SOD1, WDR1, RPL27A, RPL21, SRSF2, NCAPG, SS18L2, RPLP2, LTO1, RPS18, PSMG4, PPOX, RTF2, ARL2,
UBE2I, TUBGCP4, VPS28, GPN1, UTP6, NAPA, CDK4, OSGEP, FOXO1, DKC1, SF3B6, RPLP1, ADAT3, SNRNP200, CTDP1, RPS5, TRAPPC3, KIF11, ATP6V1C1, HNRNPH1, ARIH1, RPS6, NCBP1, WDR33, SNRNP25,
PDCD7, CHMP2A, RBBP5, SF3A3, CAPZB, QARS1, HSPA9, CTCF, MCM5, EIF2S3, GSPT1, EXOSC7, CKAP5, MED31, RACK1, SC5D, POLR2F, SNW1, SCAP, RPA2, IMP4, FBXW11, CDC16, DARS1, RHOA,
SF3B1, DHX15, SPC25, MDN1, SRSF1, CDC45, HEATR1, RPL8, POLR2E, LSM2, THOC3, MED4, TIMM9, PRPF4, SACM1L, TOMM22, SRBD1, POP7, WDR75, NSF, MYB, EIF3I, EIF5A, POLR2D, EIF4A3,
COPB2, RPAP1, COPS5, GMPPB, CENPM, NAA50, PWP2, IRF4, RBX1, TSR2, PSMD12, CCNK, SKIC8, WDR43, SPDL1, NHLRC2, MCM6, EIF3A, DPY30, PCID2, NPLOC4, EPRS1, PSMA5, VARS1, MCM2,
EIF2B2, PRC1, NOP58, CPOX, NAMPT, GTF2E2, NAT10, ATP5MG, NSMCE1, TARDBP, ACTB, DHODH, COPB1, RPP25L, LIAS, HSCB, PRMT5, SBDS, RAD51C, SNRPA1, CDC23, SNRNP27, ATIC, TPI1, SCLY,
CIAO1, EIF2B5, TRNT1, LSM5, EIF3F, SDHC, PSMA3, PPA2, TUBGCP2, SLC7A5, EP300, KRTAP5-10, MYH9, SEPSECS, INTS6, U2AF1, PRELID1, SEM1, GTF3C5, CDC20, ATP5F1D, ISY1, PSMB5, H3C13, ISCA1,
RPL36, SKP1, INTS9, CDC5L, CMPK1, AP2S1, NAA38, UBE2T, ALG14, PGAM1, SLC16A1, ANAPC1, AIRIM, GAPDH, LIG1, PPA1, UMPS, MCM3AP, HJURP, ILF3, RFC2, SUPT16H, DLD, RABGGTA, CCT3,
MCRS1, FANCI, CHCHD4, CAD, FNTB, XRCC5, RPS27A, IPPK, ZNF217, NIFK, TICRR, HNRNPU, PFN1, PRPF31, DLST, PSMC3, TRAPPC8, RIOK2, GTF2A1, RPP30, THAP11, TIMM10, CCND3, ECD, NSL1,
VMA22, PKMYT1, EIF3G, GTF3C1, SMC4, PRPF8, ABCB7, MYC, HAUS1, PPP1R8, RPL23A, ARMC7, SSU72, PRPF38B, IGBP1, RRP15, ITPK1, RFK, ZPR1, SPCS3, PPP2CA, GINS2, SDHD, SMC6, UTP23,
MED12, TIMM13, SLC35B1, ATP6V1H, GEMIN6, FANCD2, WDR24, FECH, EIF3CL, NRDE2, EIF2B4, CENPK, CHORDC1, RPL38, PKM, PNKP, FBL, OGT, UTP20, SFSWAP, HNRNPK, CWF19L1, CTPS1, ALG1, NOL9,
SDE2, DYNLRB1, TNPO3, MED11, CPSF2, ARFRP1, FANCA, KARS1, AARS1, UTP4, NEDD1, TUT1, HEMK2, RPL32, SMARCB1, UFD1, GNL3, AQR, TANGO6, RPL4, BRIX1, EIF6, CTBP1, PNO1, RTEL1,
ATP6V1E1, SUMO2, RPL10A, POLD3, AFG3L2, H2BC9, MVK, DMAP1, TAF12, UBTF, MSMO1, ARPC4, SNAPC3, GABPB1, MED28, RNF20, AP2M1, NAA15, RPF2, CHMP6, EMC7, LUC7L3, CHAF1B, CD19, TAF10,
COQ4, U2AF2, FCF1, NUP133, ATP5F1A, POP1, WDHD1, PTPMT1, CENPA, MFAP1, SNUPN, SRP68, DDX20, COPA, PES1, TAF13, ISG20L2, CNOT3, RPL18, NRBP1, BRIP1, PPIE, HSP90B1, RPP38, DDX21,
EXOSC6, TXNL4B, UROS, FNTA, MRGBP, AAMP, TTC1, PPCS, POLR2G, FAU, AK2, PSMC6, TOPBP1, DBF4, NUF2, DDOST, ELAVL1, SUPT6H, CDK7, PDPK1, DDX51, SMG6, LSM4, DHX37, GRWD1,
PRELID3B, GINS1, RPL36A, POLR1B, BUD23, EIF2B3, FDXR, THOC5, SLU7, KDSR, TCF3, VMA12, NSMCE4A, NOC2L, CHEK1, TRAPPC1, NSMCE3, STRAP, TBC1D3F, NDOR1, GEMIN8, TSR1, FDFT1, RPL10, SNRNP70,
NUP155, ZEB2, CEPT1, CSTF3, LSM11, DHX35, SNAPC2, DNAAF10, SART3, ATR, DUT, NDUFC2-KCTD14, EXOSC3, GFPT1, DCTN3, EMC3, TOP1, MAD2L2, PCBP2, NELFB, EIF3B, SNF8, UBE2N, UQCR10, NDRG3,
RIOK1, CDT1, CYB5B, CINP, RAD1, SLC4A7, HAUS7, ACLY, XRCC2, BCAS2, PFAS, RPS29, UPF2, KRR1, PMF1, POLE, ANAPC2, RBBP6, PRAMEF5, AFG2B, RPL17, GCLC, ENO1, GABPA, EXOSC4,
GEMIN5, RMP64, SSRP1, PHF5A, PSMD3, PTDSS1, WDR7, WDR70, PGS1, DNAJC8, RPE, EFL1, ELOB, ELOF1, GEMIN7, POTEM, NUP160, UBA2, RPAP2, PSMB2, MCM4, TXN, SAP30BP, INTS4, MPHOSPH10,
AHCY, COPG1, DNLZ, KPNB1, FDX2, EIF3E, MTREX, DENR, GLRX5, PSMA4, TAF1C, NUBP2, NOC4L, WDR3, TAF6L, ACSL3, ZRSR2, NUP107, RRP1, RRS1, TAF1B, TARS1, NMNAT1, SNRPB2, KCTD5,
COASY, POLR2I, ATP5F1B, SYMPK, LARS1, RRP9, MTOR, CUL3, TPRKB, BRD4, XRN2, TXNL4A, HMGCS1, SAE1, GTF2B, GTF3C4, NUP50, PSMB6, DDX10, LSM10, SRSF11, BET1, HARS1, ACTL6A, EXOSC9,
PRPF40A, TBL1XR1, PPP1CB, UTP15, EIF3J, TINF2, COPS8, KRTAP9-4, LCE1A, CENPN, CENPW, ZNG1A, VDAC1, DDX56, HTATSF1, PSMA1, HCFC1, NLE1, SLC7A6OS, RPS9, NOL6, WDR82, MVD, PMF1-BGLAP, ZNHIT2,
H2BC4, PTPN23, CTU1, MED30, CDC123, GPS1, UBA1, SPOUT1, RNF113A, UROD, RSL24D1, RRP12, TFRC, RPLP0, NUDT21, FARSA, WARS1, SF3A2, SF3A1, RNMT, RFC3, POLR1C, NOL10, ERCC2, CDC73,
ATP1B3, ADSS2, PPP2R1A, INTS2, METTL3, UTP25, SETD1A, TTC4, CTNNBL1, MZT1, PGGT1B, VMA21, PCBP1, MEPCE, ZBTB17, ANAPC5, HGS, PHAX, DNAJA3, NASP, CCT5, GBF1, RNF4, TUBA1B, RAD17,
UPF1, NIP7, USP17L5, AASDHPPT, PSMB4, SDHA, RFC4, DDX59, SNAPC4, WDR36, CEBPZ, CCT7, RHOH, RPS24, PDRG1, ATP5PB, INTS7, GINS4, TRAPPC5, PPP1R10, TIMM23, WNK1, CHCHD3, EIF3M, RPS25,
NMT1, TAF1, URI1, CHKA, RPA1, MAU2, ERCC4, NMD3, IDH3A, DCTN6, PTBP1, RFT1, SUPT4H1, FBXO11, RSL1D1, AFG2A, APEX2, SEC61G, RRM2, TIPRL, SDAD1, ALG11, MRPL34, OIP5, PPIAL4G,
COPS4, CIAPIN1, DYNC1H1, CDK11A, CNOT1, SDHB, SYK, MYBBP1A, ETNK1, LRP8, ACIN1, WDR12, RAC1, RPL14, NRF1, GTF2H4, USP5, PSMG3, SH3GL1, RBM17, SMNDC1, NKAP, RPF1, IMP3, POLA1,
DSN1, CAB39, DROSHA, PDCD2, DOHH, MAX, HAUS6, UTP18, ETF1, ZNF830, NOP10, SHQ1, ACTR2, CD79A, POP4, SOD2, TTC7A, TP53RK, BRD2, DDX18, EAPP, KRTAP4-11, RPL27, CRCP, GOLGA6A,
FAAP100, TIMELESS, RNPC3, SRPRB, TOMM40, ATP6AP2, RABGGTB, LIN52, U2SURP, LSM7, EIF4E, RPTOR, FANCL, ATP6V1F, LSG1, MICOS10, HYPK, SEPHS2, TTI1, TUBGCP6, BANF1, ATP6V1D, TSEN34, FIP1L1, COPZ1,
POLA2, RBM22, NOL7, ZCCHC9, COA5, SYS1, ACTR8, POT1, ACTR6, EXOC6, PAM16, SEH1L, DCTN2, NDE1, CLNS1A, SLC25A19, SYF2, UQCRC1, SLX4, DHX38, BAP1, RAE1, SMC3, NAA20, ID3,
CPSF1, LCE1F, MED29, EIF2S1, TEX10, NOP56, BRF1, CHAF1A, MCTS1, SLC25A3, ATP6V1G1, RRAGA, IPMK, H3-4, PMPCA, URB2, CDC6, PABPN1, WDR74, POLD2, THOC7, TSG101, CHERP, RARS1, ARF6,
BCLAF1, PAF1, CCNF, ANKRD11, NOP14, ATP2B1, EFR3A, MASTL, IARS2, YAE1, SLC7A1, UQCRFS1, SAMM50, NUS1, PSMD14, BOP1, ZC3H18, PPP1R12A, TXNRD1, ATXN10, HMGCR, GTF3C2, DIMT1, TRIM28, TUBA1C,
FARS2, INTS8, VIRMA, NUDC, NOM1, POLR3K, MBTPS2, SPCS2, RBM25, INTS5, RAD21, RER1, TRAPPC2, CTR9, RFWD3, PFDN2, HAUS8, PARL, NUP214, TTI2, NXF2, NPAT, PSMB7, BNIP1, NAA10,
MED26, AIFM1, MBNL1, OSBP, INTS3, MED7, SPRTN, ARL8B, FANCM, DHX8, PPP4R2, LAGE3, TFIP11, CCNA2, PGK1, DNAJA1, EIF4G2, TOMM20, NDC80, BTAF1, GINS3, SCFD1, PWP1, SNAPC1, ABT1,
MSTO1, SMC2, PSTK, SAP18, ZCRB1, PREB, H2AC14, H2AC17, DHX16, RAD51D, PDCD11, TRAIP, NCAPH, STK11, RBM19, FH, RPL37, FLVCR1, SUGP1, NHP2, AATF, UBA3, TBL3, ERCC1, EMC4,
CENPE, SMARCE1, GCSH, DNAJC11, PPP2R2A, SNRNP35, HAUS5, MED9, BMS1, MGAT1, MRPL17, MED20, ANAPC4, POLR1A, ATP5PF, SSB, BUD13, NAA25, ZBTB35, COPE, CTC1, TAMM41, TAF2, GNL2, MTBP,
PISD, ELP3, HNRNPC, NFYB, TMA16, MRPS21, SMARCA4, ISCA2, MMGT1, HAUS4, GNL3L, DHFR2, KNL1, H2BC13, ELOC, RPS2, RNF103-CHMP3, H2BC6, H2AC16, LSM6, EIF4G1, LETM1, UBB, MED22, PTPN7,
GSS, PPIH, NACA, MBTPS1, GCLM, SIN3A, RPN2, CLASRP, DPH3, TBP, TRPM7, PSMC1, PNN, PSMD2, POLR3C, DCTN5, EXOSC5, BCCIP, WDR48, SBNO1, XPR1, RPL22, ORC5, SF3B4, CDS2,
DHX33, CCDC59, RBMX2, RPL6, CDAN1, GRPEL1, PSMD13, GARS1, EIF5AL1, TUBGCP3, ZNF407, ORC2, VPS18, ATP6V0B, ELL, SNAPC5, MMS22L, GAK, RTRAF, MATR3, CCAR1, INCENP, ORC1, KANSL2, FANCB,
TTF2, SRP9, POMP, GOSR2, ABCF1, NVL, ATRIP, PPP1R11, COQ2, PYROXD1, TPR, SRCAP, RHOQ, PSG2, DGCR8, KRTAP5-11, MED17, RBBP8, NUP43, DOLK, DNAJC17, EBP, USP8, EIF3K, TEN1,
PELP1, NOPCHAP1, CCT4, ELP4, IK, QRSL1, KDM1A, GTF3C3, NOP9, PNPT1, KRTAP19-7, TRRAP, INO80B, RPP14, VPS35, FMC1-LUC7L2, MRPL12, TGS1, PFDN6, MCM3, SMG5, CLTC, ENY2, TCP10L2, KRT86,
NDC1, SRRT, GART, INTS12, TUBGCP5, H2AC15, MIOS, RACGAP1, MRPL43, PRR13, KRTAP5-6, KRTAP5-3, ZNF207, CDC26, CYP51A1, NOP53, POLR3F, CENPC, ESS2, IFITM3, RASA4, COX6C, PRAMEF6, UTP11, ALG13,
COX7C, NUP62, MED10, SUDS3, PCF11, CYCS, WDR25, NGDN, TRMT5, CMC2, SRFBP1, FXN, VPS41, MED24, AQP7, TADA2B, WDR5, 729574, VPS16, USP36, TAF1A, PEDS1, FAM32A, CCNH, VEZT,
MRPS27, RPL29, ATP5PO, DONSON, PDSS1, BAZ2B, GTF2H3, STRIP1, VHL, VMP1, LIPT1, DDX41, FANCF, RAD9A, SLC39A7, PPP6C, TRAPPC11, PPCDC, SNRPB, FSAF1, MRE11, HINFP, FBXO5, PAX5, POLR2H,
GGTLC1, SLC38A2, FAM204A, TRIM49D1, UTP14A, ATP2A2, GPKOW, RNASEH2A, TIMM50, ANGPTL5, SRPRA, MCPH1, HSPE1, OGDH, NDUFB3, MCMBP, NUP88, LTV1, CDK5RAP3, XRCC3, WBP11, ZNF492, EMC2, GLS, UBE2D3,
FAR2, SGO1, RAMAC, CCNYL1, PRDX6, CHD4, KCNQ5, PPP6R3, SEL1L, METTL14, NDUFAB1, KRTAP21-1, EIF5B, ZRANB2, RPL28, MMS19, IDI1, BUB1, DDX46, POLR1E, RINT1, PSMD8, POLR3E, TIMM44, KIF14,
RPL35, SLC52A2, ARHGEF35, CYB5R4, CTDNEP1, CRCT1, MED27, STN1, TAF5, CXCL2, TERF1, HEATR3, LAMTOR3, PDCD10, TAF6, PLGLB2, CS, ILF2, PRPF18, PLRG1, GEMIN4, TKT, CSNK2B, ARGLU1, FANCC,
EXOC3, NOL11, MTF1, WAC, MCM7, SRRM1, ULBP2, GPN3, CRIPTO, KANSL3, H2BC8, GTF3A, MRPS24, DDX52, FDX1, BARD1, SELENOI, EIF3L, UQCRC2, RPP40, RTTN, MARS2, EIF5, PRPF6, TSEN2,
ZBTB11, NOB1, VPS13D, DDX55, CLSPN, CWC22, TUBG2, GTF2H5, CCDC32, RPL35A, EIF3H, RPEL1, NOL8, CSK, ME2, FANCG, SASS6, RGPD1, MRPL57, HSD17B12, ELP2, PTMS, MRPL27, LCE5A, TTK,
KDM8, PIGY, CD79B, ARPC2, PDE4DIP, FEN1, XPO5, BANP, ZNF705D, PSMD1, NUDT4, ALG10B, NUP54, RBMXL1, PITRM1, LUC7L2, PARS2, YARS2, STX18, HNRNPM, MRPL45, EIF4E2, BYSL, EIF1, DDX3X,
HAUS2, RRP7A, SLC9B1, DNAJC9, SLC33A1, INO80, CENPI, BUD31, NFRKB, MPHOSPH6, ELP6, GTF2H2, HNRNPA2B1, HUS1, PIK3R4, CIRSR, TRIM48, CFAP298, GTF2H1, ELF2, YWHAE, EIF4H, IBA57, UBE2S, RNF40,
PDAP1, TIMM22, NDUFA13, MCM10, EIF4B, SETDB1, MED18, DUXA, COX10, PPIL4, GLRX3, MIS12, CIAO2A, USPL1, COX5B, HAUS3, IL9R, MLLT3, HPR, RNGTT, CSTF1, STIL, HSPD1, CDK13, VRK1,
SEC63, WDR59, NUP153, THAP5, KAT5, RPS10, CCDC86, PRAMEF11, ASH2L, LRPPRC, CUL1, COPS3, MFN1, SNRNP40, POMZP3, ZNF143, POLE2, OPA1, SFPQ, TRA2B, TADA3, SRSF10, CRISP1, MED21, COX4I1,
EGLN1, GSTA5, VPS29, ATP5PD, SSX1, MED14, ZNF236, CDCA8, NBAS, POU5F1B, DNAAF5, GTF2H2C, SYNCRIP, EWSR1, VPS37A, SMS, THOC1, CXXC1, MOCS3, NUCLEOLIN, ACTR1A, ADNP, SRM, GFM1, TOE1,
EXOSC8, EXOC2, AQP12B, CACTIN, PRAMEF22, GGTLC2, TMEM183A, DCPS, POTEG, PIK3CD, UBE2NL, UBE2L3, PDCD6IP, PAIP2, ATP5MGL, HUWE1, XRN1, AHCTF1, DEFB104B, COMMD4, GOT2, RHEB, TSEN54, SREBF2, MRPS23,
MRPL44, NEK1, HCCS, NIPBL, EED, SP2, FAM50A, CWF19L2, MRPS25, MRPL50, TRIM49, SSX2, PI4KB, HSPA5, ZNG1C, H2AC20, SPRR2G, SPDYE1, RPL7L1, PGAM4, KRTAP4-8, SVBP, EIF2S2, PPP1R15B, TMEM258,
EOLA2, NFS1, CDK2, SSX4, GEMIN2, MORF4L1, RAB6A, SLBP, PCYT2, RSPH10B2, RNASEK, SCO2, EXOSC1, SUMO1, VCX, FKBP1A, MRPL36, NXF2B, DDX24, SEC61B, VARS2, CHMP3, CEP44, NOL12, YTHDC1,
POLR1D, PPAT, DICER1, ZNF98, EEF1G, DARS2, EGR2, LIMS3, ZNF335, AMD1, KRTAP9-6, MRPS10, FANCE, DEFB128, USP7, TCP10L3, LENG8, ADIPOR2, FAM25A, MTA2, RCOR1, COX11, SARNP, PDZD8, MRPL28,
KRTAP4-7, DOCK2, UBAP2L, TAF5L, DEFB103B, OTUD5, TVP23B, LSS, MRPL21, PIK3R1, IMPDH2, PPP2R3C, CENPH, EIF2B1, FAM86C1P, SNRPC, RBM8A, EEF1B2, PTPN11, SEC61A1, NOLC1, CTAG1B, EP400, SLC25A28, ELP1,
HMGB1, NELFA, MRPS14, BRD8, BAK1, PRMT9, TAF7

Screen: Cell-essential genes in SU-DHL-8
Genes with a Scaled Bayesian Factor (BF) greater than 0 were identified as fitness genes (hits) for this cell line in this CRISPR screen. The modified BAGEL analysis computed gene-level BFs by the sgRNAs by averaging them instead of summing them. A 5% FDR threshold was used.
Cells: SU-DHL-8 (Diffuse Large B-cell Lymphoma Cell)
Setup: Timecourse, 14 Days
Phenotype: cell proliferation
